Set: Perindopril (erbumine)_hTERT-HPNE
Species: Homo sapiens
Database: Harmonizome dataset Tahoe Therapeutics Tahoe 100M Perturbation Atlas
Description: Perindopril (erbumine) perturbation in hTERT-HPNE cell line (Tahoe Therapeutics)
Set type: drug perturbation
Association: gene-drug perturbation associations by differential expression of gene following drug perturbation
Measurement: gene expression by RNA-seq

Increased expression (100):
HSP90B1 NDRG1 STC1 JARID2 FAM13A REV3L P4HB ELL2 LOX ATP13A3 LDHA ADM SPAG9 UACA GOLGA4 KCNMA1 ASAP1 HSPA5 TTC3 ADAMTS6 NGLY1 ARHGAP21 TRIO DST AFF3
RND3 GBE1 MMAB BNIP3L UBA6 P4HA1 FMNL2 EEF2 UBR5 LMAN1 COPA TNS1 HERC4 VEGFA ERRFI1 MYH9 KDM3A FNDC3A SGIP1 MMP12 FGFR1 PDE4D ESYT2 LCORL RBPJ
HDAC9 MRPS6 SLC2A3 TMF1 COL4A1 RUNX1 STC2 EEF1A1 MINDY2 FNIP1 ZEB2 PLOD2 HIVEP2 ZCCHC7 CALR LMNA PPP1R15A SEC23A SEC31A ATP2B1 COL8A1 CHD1 NPM1 CAMTA1 TRPC4
NFKBIZ SETD5 RAI1 SLC5A3 RNF145 COL4A2 ETS2 ZFP36L1 MAML3 BTG1 SLC6A6 MXI1 CD47 RNF169 VEGFC BIRC6 PAG1 PABPC1 HYOU1 PCBP2 NCAM2 AFF1 PGM3 NKTR NFE2L1

Decreased expression (100):
- INHBA (inhibin subunit beta A)
- NALF1 (NALCN channel auxiliary factor 1)
- COL1A1 (collagen type I alpha 1 chain)
- TMSB10 (thymosin beta 10)
- SERPINE1 (serpin family E member 1)
- TPT1 (tumor protein, translationally-controlled 1)
- COL1A2 (collagen type I alpha 2 chain)
- TIMP1 (TIMP metallopeptidase inhibitor 1)
- ACTG1 (actin gamma 1)
- AKAP12 (A-kinase anchoring protein 12)
- EMP1 (epithelial membrane protein 1)
- MT2A (metallothionein 2A)
- FN1 (fibronectin 1)
- HLA-B (major histocompatibility complex, class I, B)
- DCBLD2 (discoidin, CUB and LCCL domain containing 2)
- PTMA (prothymosin alpha)
- SPARC (secreted protein acidic and cysteine rich)
- CD44 (CD44 molecule (IN blood group))
- ADGRB3 (adhesion G protein-coupled receptor B3)
- ASPH (aspartate beta-hydroxylase)
- HSP90AA1 (heat shock protein 90 alpha family class A member 1)
- RPL35A (ribosomal protein L35a)
- PITPNC1 (phosphatidylinositol transfer protein cytoplasmic 1)
- PAPPA (pappalysin 1)
- LIMS1 (LIM zinc finger domain containing 1)
- MYO10 (myosin X)
- PDE3A (phosphodiesterase 3A)
- RPS24 (ribosomal protein S24)
- MAP4K4 (mitogen-activated protein kinase kinase kinase kinase 4)
- ITGB1 (integrin subunit beta 1)
- AHNAK (AHNAK nucleoprotein)
- EXT1 (exostosin glycosyltransferase 1)
- POTEF (POTE ankyrin domain family member F)
- FRMD4A (FERM domain containing 4A)
- ABI3BP (ABI family member 3 binding protein)
- TM4SF1 (transmembrane 4 L six family member 1)
- GREM1 (gremlin 1, DAN family BMP antagonist)
- PRKG1 (protein kinase cGMP-dependent 1)
- CD59 (CD59 molecule (CD59 blood group))
- GLIS3 (GLIS family zinc finger 3)
- CALM1 (calmodulin 1)
- RPLP1 (ribosomal protein lateral stalk subunit P1)
- LTBP1 (latent transforming growth factor beta binding protein 1)
- CLMP (CXADR like cell adhesion molecule)
- ERO1A (endoplasmic reticulum oxidoreductase 1 alpha)
- OXR1 (oxidation resistance 1)
- SOD2 (superoxide dismutase 2)
- ARPC2 (actin related protein 2/3 complex subunit 2)
- RPL23 (ribosomal protein L23)
- KIAA1549L (KIAA1549 like)
- TGFBI (transforming growth factor beta induced)
- ADAMTS12 (ADAM metallopeptidase with thrombospondin type 1 motif 12)
- RPS8 (ribosomal protein S8)
- YWHAB (tyrosine 3-monooxygenase/tryptophan 5-monooxygenase activation protein beta)
- TPM4 (tropomyosin 4)
- NAV1 (neuron navigator 1)
- CD63 (CD63 molecule)
- S100A6 (S100 calcium binding protein A6)
- RPL31 (ribosomal protein L31)
- NUCKS1 (nuclear casein kinase and cyclin dependent kinase substrate 1)
- COL6A1 (collagen type VI alpha 1 chain)
- CALU (calumenin)
- YWHAZ (tyrosine 3-monooxygenase/tryptophan 5-monooxygenase activation protein zeta)
- RPL34 (ribosomal protein L34)
- GNB1 (G protein subunit beta 1)
- SLC38A1 (solute carrier family 38 member 1)
- VIM (vimentin)
- CALD1 (caldesmon 1)
- UBE2E2 (ubiquitin conjugating enzyme E2 E2)
- WSB1 (WD repeat and SOCS box containing 1)
- ATP1B3 (ATPase Na+/K+ transporting subunit beta 3)
- MMP1 (matrix metallopeptidase 1)
- HNRNPA2B1 (heterogeneous nuclear ribonucleoprotein A2/B1)
- SERPINE2 (serpin family E member 2)
- CAV1 (caveolin 1)
- TFPI (tissue factor pathway inhibitor)
- HIF1A (hypoxia inducible factor 1 subunit alpha)
- CDH13 (cadherin 13)
- NRP1 (neuropilin 1)
- DDX5 (DEAD-box helicase 5)
- SEPTIN7 (septin 7)
- PDE4B (phosphodiesterase 4B)
- SEPTIN11 (septin 11)
- IPO7 (importin 7)
- ACSL3 (acyl-CoA synthetase long chain family member 3)
- SLC38A2 (solute carrier family 38 member 2)
- VCAN (versican)
- RPS6 (ribosomal protein S6)
- IER3 (immediate early response 3)
- ZBTB20 (zinc finger and BTB domain containing 20)
- TM9SF3 (transmembrane 9 superfamily member 3)
- CXCL8 (C-X-C motif chemokine ligand 8)
- CCDC102B (coiled-coil domain containing 102B)
- MMP14 (matrix metallopeptidase 14)
- CAVIN1 (caveolae associated protein 1)
- ALCAM (activated leukocyte cell adhesion molecule)
- RPL9 (ribosomal protein L9)
- VCL (vinculin)
- PRSS23 (serine protease 23)
- TAX1BP1 (Tax1 binding protein 1)
